Gene set: GSE228106 3 V 1 PACLITAXEL HUMAN
Species: Homo sapiens
Database: Enrichr library RummaGEO DrugPerturbations 2025
Study: GSE228106
Set type: genes differentially expressed after treatment with a drug or compound
Resource: https://rummageo.com/

Up-regulated or higher (1313):
SERPINA6, TPD52L1, CCDC146, P2RX4, STXBP6, PKM, IL18R1, KLRF1, CDH23, SERPINE2, DENND4A, TFDP2, PDE7A, ABHD11, CHST4, TEP1, PALMD, NUDT18, ICE2, GREB1L, SIPA1L1, GRHL1, IL11, ARAP1, RELN,
EXTL3, PSG9, ABCB4, TSHZ2, RSBN1L, SPATA6L, PRODH2, RAB11A, RABGEF1, RANBP3L, RARB, LAD1, CIB2, RCC1L, PAQR5, MAL2, ALPP, CEACAM1, PSG5, GJB3, CIMAP1B, ADGRE1, PDE4DIP, MYO9A, ABCC2,
PTPN21, ZNF774, VIL1, CDIN1, HLF, BMF, PRR16, ANG, FAT1, ANKEF1, PDLIM5, DGKI, RNF19A, GOLGA3, FRMD3, OSMR, ZNF90, CSRP1, PDGFA, HECTD3, SLC22A3, HNF1A, ALDH1A3, RFX6, BEND4,
HAP1, DEPDC7, DOCK8, CTTNBP2, SIRPB1, NT5DC3, ACMSD, ARHGAP24, SAMD12, CHRNA5, KRT8, ATOSA, KHNYN, PTHLH, MROH1, CT55, HGSNAT, CCN3, RALGAPA2, IFI44L, SGK1, PDE7B, TRPM7, TNIK, POLI,
MYRIP, EMC7, GANC, POPDC3, CPT1B, CYP26A1, MLLT11, CAMK2N1, GJA1, FZD5, CDKL2, FHIP2B, BMPR1B, ABHD18, SSC4D, LACTB, ARPP19, HR, KLHDC7B, PIGB, RAB27A, SIRPG, SNX22, AQP4, SLC30A4,
ATP1B1, ZNF679, SLC34A2, P2RY2, MAP2K1, CLMN, LIMK1, PARP14, RAB11FIP1, DUSP3, MPP2, TOX4, NEDD9, CDKN2AIP, TACSTD2, SCAMP5, DPY19L3, RIMBP2, CXADR, EPB41L4B, RFLNB, TMEM117, NLRP11, TRPV2, FGL1,
SLC35E3, C4BPB, MYO1A, PLPPR4, ISLR2, POU2AF3, LAMB3, PPP1R14D, TMEM154, CMYA5, MICAL1, SPDYE12, PLIN2, HBA2, SOD2, SH2D1B, ZNF860, GGT7, ZSCAN5A, DNASE2, GRK5, ANK1, DMXL2, SLPI, TNFRSF11B,
BDKRB2, MYOM1, SLC44A5, LRRCC1, TRIM10, SERPINB1, TMEM243, DOK7, TMPRSS2, OTUD7A, DUOX2, FZD6, AKR1E2, EGFR, DBF4, RESF1, PLTP, FGFR2, EML5, CMPK2, MYH2, ALS2CL, PROM1, TC2N, FGD4,
KRTAP1-5, SANBR, HACD3, PLB1, LIPC, SRRM3, B4GALT5, TMPRSS3, BRSK1, MYZAP, CD47, TRIM17, CD200R1, TMIGD1, LIMCH1, ZBTB47, ABHD2, HBA1, AMOTL1, MMD, TM4SF5, ABCB6, GLDN, POM121, ARHGEF38,
ZNF609, SCAPER, LACTB2, ASB4, FAXC, AP4E1, FOXI1, GTF2A2, HLA-DRB4, TMC5, USP54, RAB22A, SMAD6, TMEM52B, NUP50, CYSLTR1, OAS1, TMEM74B, BAIAP3, VASH1, SERINC5, MMP12, PIAS1, IGFBP5, FILIP1L,
CAPN6, SOX4, SNAI2, PGPEP1, SELENOS, IL33, PKLR, TCP11L1, CYP4F3, BAMBI, ARSF, PTK6, NRCAM, RAB29, GAREM1, MGP, PDK4, SLC35F5, MTMR11, RPS6KA2, CALB1, HOXC11, STAC, SYNM, SPEGNB,
SRI, SHLD1, LIMA1, TMEM184A, TMEM98, KLHL24, NPTN, ERBB3, ACOT8, KBTBD11, GABARAPL1, ZP3, CYP4F12, FUT4, FAM171A1, MAP3K9, MESD, SYT14, RHBDF1, PCK1, PXDC1, PERP, ZNF546, TPRG1, BCL7B,
KIF13B, ITIH2, CDH17, STK32A, TMEM100, SIGLEC16, AMN1, TNFAIP2, HIP1, TMEM60, OPLAH, MEIS2, VSIR, CTSH, ZNF716, DGKD, CHL1, HTR1D, TLL1, PTK2B, HSD3B7, AMBRA1, TMEM40, TMED3, PPP1R12B,
SLC6A20, NRDE2, AOAH, NR1H4, BICDL1, CLN8, FRMD5, PLPP1, DMTF1, RGS6, UNC93B1, FOXO4, SLC4A3, TP53INP1, MYLK, ZNF337, CXCL9, GOLGA8N, KALRN, ULK3, MYO7B, HLA-DRB3, HLA-DMA, SEC14L2, C12orf56,
FAM78B, IL33R, EN1, TMEM132B, PKIA, ACSM5, HAS2, SAMD9, FLRT3, TRIQK, USP3, DNHD1, CYP4F11, CHRM4, ABCA1, APOBEC3G, NPBWR1, SLC39A9, RRBP1, CSTA, EDEM2, GTF2IRD1, IFITM3, UBR5, MAN1A1,
IRF9, ATL1, GOLGA8A, PIGN, MBOAT1, SLC16A14, BCO2, MYH1, MAT1A, HNRNPC, UNC5CL, MGAM2, SARAF, RTP4, SEMA7A, B3GALT5, CCDC33, MALT1, GABRE, NCOA2, DMTN, UGT1A4, CTSS, LPGAT1, SELENOP,
CLTRN, TMEM158, OR6B1, VPS4B, CACNA2D1, CTSA, EFL1, GPC3, CCDC197, TNFAIP3, EPHA7, SEC11C, TLDC2, SLITRK4, RGS7, GMIP, WDR81, TJP3, PTBP3, LRRK1, PPIB, TBC1D2B, PARP9, GOLM2, VPS37D,
GSTM4, STBD1, SULT1B1, RFPL4A, BMP4, EVA1C, IFIT1, RPS27L, FAM161B, CD74, DOC2B, RAB8B, GRIK4, MITF, FLOT1, KRT80, LMAN1, BHLHE41, STYK1, NUAK2, HLA-C, SLC43A2, CLEC4E, PPP4R4, ALPK2,
DHX58, MZF1, LMO2, CYP17A1, PGCKA1, KLF13, SYCP2, DDAH2, SSH2, MAN2C1, FHIP1A, ARID5B, DTX3L, DMBT1, PROC, OSBP2, NLRP4, MANF, SCAMP2, LAMA4, PSD3, PARP10, OVOL2, LMBRD1, CUL9,
HSD11B1, PHF10, SERPINA1, GBP5, MYO1E, FOS, PDZK1IP1, C16orf89, GPC4, HYKK, FZR1, IL7R, CXCL8, NPNT, HOXA13, PAPLN, EMB, DDHD2, N4BP3, RGPD4, LTB, MARVELD2, ATP6V1C1, SLC45A2, PHTF2,
VIPAS39, TRIM74, IFITM2, CNGA3, PCNX1, ARFGEF1, GBP2, ZSWIM5, PPP3CC, IL20RA, HLA-B, DUSP8, DYDC2, SYNPO2, FOSL2, TM4SF20, CDCP1, CEP126, PPP2R2B, SLC48A1, AGXT, ADRA1B, MUC13, ACKR4, WNK4,
IDO1, RUNDC3B, SORBS1, CCNDBP1, DYRK2, MAGI2, ADGRG6, C11orf52, G0S2, PTPRU, TCEANC, ADAM10, ATP8A1, CD69, HLA-DQB2, PGF, ZFAND6, RAB27B, ABCA6, TLCD2, DGKA, GPR160, SHROOM1, GNB5, SRD5A1,
MMP10, CD36, BTN3A3, MMP1, LRRC28, ZNF525, CHSY1, WNT10A, ABTB2, OXR1, PCDHB16, SHOC1, LHFPL2, TFAP2C, STOM, MORF4L1, FA2H, EMX1, UGT1A10, ENTPD8, ST3GAL5, NUDT4, ICAM1, PBX3, PLSCR2,
ARIH1, KRT20, UBR1, TRPM6, TNFSF10, ABCB1, CXCL1, ARHGAP42, A2M, GCNT4, UNC5C, CTDSPL2, PCSK5, TMEM62, RORA, C1orf226, AQR, CT47A1, PTPRK, GDPD5, TCIM, ECHDC2, PDLIM1, ADAM22, RPS6KA6,
B3GNT5, CCDC25, CRYBG1, RHOV, NR2E3, CIB1, GPR158, GJB1, TRIM5, RFC2, BIRC3, PPP1R3B, NEBL, CSGALNACT1, SEC24D, MYO1D, TRIM31, ERV3-1, SFTPA2, KCNK6, SPG11, GAN, REG4, SYT17, ANKRD36,
PRKG2, PYROXD1, RAB3B, IL20RB, IFNGR1, LZTR1, SLC15A1, SSH3, FBN1, HELZ2, SLC37A1, DRD1, CATSPERB, CTSD, TRPC7, EMC4, TRIM69, NUGGC, UACA, BBLN, HERC1, MISP, GPLD1, AKAP5, TPM1,
APH1B, PKHD1L1, MX1, ABCG1, OAS2, R3HDML, PSG8, CACNA1D, TENT5A, GLP2R, GLIPR1, IQGAP1, ANKRD36C, EPHA3, CHRM3, SLC15A3, SLC12A6, MAPDA, TCN1, TRIM22, ASAH1, TYRP1, PCSK6, RTN2, CACNG7,
EGF, IL18, DPP8, ETFA, TPST1, APP, B2M, GPAT4, IRF6, DOCK5, CXCL10, ST18, DCLK1, TRIP4, CLDN4, CRELD2, ZNF407, PHTF1, ADRA1D, RHBDD2, CCL5, HLA-A, CDS2, SLC33A1, TSPAN1,
EPS8L2, RPS6KL1, IL15, C4BPA, GPCPD1, ARL4D, MDH2, EIF4H, FAM133A, KCTD9, RBM20, LIFR, GPR35, SRGN, PCDH7, NRG1, ANKS1B, CA12, TTLL6, OAF, CD55, SPARC, MFAP5, STX3, LINS1,
TMEM44, P3H2, CCDC68, SEMA6A, ABLIM3, PCDHB14, IL10RB, PPARA, CNTNAP2, FAR2, VPS37A, UGT1A5, ASL, SRP54, NEURL3, EPB41, ABCB11, CSNK1G1, ZNF117, DOCK3, HEXA, KDELR3, CTSB, AKR1C1, FAM81A,
IL1R1, ANXA8L1, PDGFRL, BTNL9, INO80, LYG1, CD24, TRIM15, ATG13, NSUN5, AKAP7, SAMD9L, HMBOX1, EFNA1, RELL2, THBS3, PMAIP1, UAP1, NHERF4, ACBD3, PCDHB10, TRIM2, SHTN1, MGAT4A, CXCR4,
REXO2, GHDC, SGSM1, UGT1A3, ANO3, SPATA31H1, SPTB, XYLT1, KCTD7, IFI44, RGS2, PYGO1, SBDS, ATP9B, MACIR, ENTPD7, BMP1, LAMB1, SP6, AQP3, POLR3D, SMIM29, POMZP3, SERPINB5, MELTF,
PDE3A, ZNF836, PRSS12, ANXA3, BTN3A1, C1RL, MVP, FBXO25, LGALS3, STARD10, SIGLEC11, TM2D3, UBXN8, CADPS2, BMAL1, SPRY3, NIPAL1, GUCA1C, WHAMM, NCMAP, GSTA4, POU2AF2, IQGAP2, LTB4R, PRDM1,
SOWAHB, HSPB8, RAB15, HSPB3, ZFYVE1, TRIM29, RYR2, KIAA0513, CASP5, ADAM21, FBXO32, ACER3, HSF2BP, HPGD, CPQ, CDYL2, PSD4, SERPINA5, PAG1, TTLL3, PDE5A, LYST, ATP10D, IFITM1, DHRS9,
THSD7A, TMEM150C, SLC9A8, LGR5, ISG20, TVP23C-CDRT4, HABP2, ATXN1, DUSP16, XKR9, DLL4, RNASE4, S100P, LDHD, CLEC1B, GSTO2, TSKS, TMEM270, GFPT1, PTPRF, FSD1L, FITM2, NIPAL2, TLNRD1, CHRFAM7A,
SLC39A14, SNX33, CLIP2, STING1, DDX60L, PRSS3, PRRG4, CSAG1, BUD23, ETS2, VWA5A, CREB3L3, BHLHA15, EXOC1L, LPIN3, TPD52, SPAG1, AKAP13, SLC7A2, CEACAM7, CYP1A1, SACK1B, CASP1, DAPK2, MYH4,
MX2, CLDN23, PLA2G6, TYW1B, IRF7, UBA7, LEPROTL1, SLC41A3, IFI30, JMJD7, NFKBIA, OTULINL, TNFRSF9, PAPSS2, ADGRF4, SLC7A8, EFNB1, ZNF251, IFI27, TRMT9B, GPX2, NFATC2, USP18, SOS1, ANXA2,
CYP4F2, MLXIPL, ASS1, HLA-DRB1, GCH1, SIPA1L2, TMOD3, HNF4G, CRIP2, NNMT, PIK3AP1, IFNAR2, EPAS1, STK24, ADAM9, GNAI1, UNC13A, TMEM120A, CNGA1, TARS3, UGT1A9, MTMR10, BNIP2, ARL5B, ZFYVE19,
C2CD4C, SUSD1, NR2F1, ENTPD4, CCPG1, CYP24A1, DYNC2H1, INTS14, PLPP5, GNAL, CDC42BPG, HERC6, LEO1, ASB5, HOMER2, MMP7, TRAM1, DCAF11, IL1RAPL2, KRT12, TESMIN, KDSR, BMP7, ANKRD6, COL4A1,
ERCC6L2, TOP6BL, ZNF236, CP, UGT1A1, ZNF532, SYBU, USP8, CASTOR2, SEMA3B, VPS13C, HLA-DPA1, GOLGA8H, TSC22D1, GMNN, VPS39, NT5C2, ACSL6, VDAC2, STYXL1, SYTL2, SHC4, IFI6, RAB30, AKR1C2,
FAN1, BLOC1S6, ZNF704, FLVCR2, ONECUT2, WDR17, NLRC5, DMRTA1, PLSCR4, DRAM1, PDZK1, MSX2, NR4A1, SETBP1, ANKUB1, MESP1, CDA, GOLGA8B, AMDHD2, SLC17A3, POM121C, SPRR3, VIPR1, C1S, TNFRSF8,
C1R, PFKFB3, SERF2, LZTS3, SHC2, CLDN3, SECISBP2L, DIO3, LDLRAD4, CLRN3, DNAJC12, RBM24, IGFBP3, ADIRF, STAT2, COCH, WNT7B, ELFN2, BCL11B, PPIP5K1, ABHD4, PDE8A, SEL1L, TMEM248, MANSC1,
CROT, LGALS9, SH3BGRL2, SNUPN, SULF1, CORO2A, PTPN9, GOLGA8K, DAAM1, GRID1, PLLP, SYP, PPP2R5B, POU6F1, MTUS1, LCN2, FBXO34, SPPL2A, SEMA3A, AZGP1, KNG1, HMOX1, ARPIN-AP3S2, UGT1A6, DDR2,
HMGCS2, CAMKV, TCF7L2, PCM1, LRRC49, MEIS3, PPP2R3A, PLAC8, TIMP4, LRRC57, KIF16B, UNC13C, COL4A2, IFNL3, FAAH2, EGFL7, CRYBG2, PCTP, KRT86, NUDT4B, RGS4, RFPL4AL1, CRELD1, CHST9, PCDHA4,
HLA-F, C1QTNF8, LMO7, CDAN1, AMACR, RASD1, VCAM1, CIB4, HLA-DRA, DDRGK1, DNAH12, LTBP1, CYP2C19, TMEM45B, TCIRG1, MMP13, CD163L1, FNDC3B, MYO15B, ARHGEF37, KCNJ15, UBD, HSPB1, ZNF737, GTF2I,
THSD4, NOXA1, LAMB4, CARD6, ALDH1A2, PSG4, ZSCAN29, CCDC80, CLMP, AOC1, SORL1, CD274, BCL2L14, TNFSF15, SLC26A6, HS3ST3B1, MFAP1, UBL7, PCDHB9, YWHAG, MAF, TBL2, GIPC2, STRA6, ADH1C,
BLNK, ZNF621, SACK1H, CHORDC1, TSPAN8, ADD2, RIMKLB, SKIDA1, SLC2A12, LPIN2, HDAC9, GBP4, ANK3, SCARA5, ATRNL1, TMEM230, PLEKHA2, ZNF106, PIEZO2, CEBPD, GPC1, NSG1, ADCY6, KIAA0319, MMP3,
CDH2, UGT1A8, DUSP12, SLC35F6, KRT23, KCNMB1, TTC9, SUCNR1, DPF3, TRIM35, SNAP23, CRACD, SULT1E1, PAX8, KLRB1, MUC1, ALOX5, KRT7, DSPP, ROBO2, GPNMB, BNC2, MAPKBP1, HIPK3, PROS1,
HHLA2, PTPN12, CNTN1, CFI, TP53BP1, SYK, MS4A8, RBPMS, DERL1, CDH11, FGF13, DTX2, UPK3B, RASGRF1, TTBK2, BST2, MAP10, MMP15, ELAPOR2, DIRAS2, NFKBIZ, NOSTRIN, PIWIL2, DHRS2, HSD17B2,
PARP6, TRIM73, TNNT2, TMEM25, RBP5, MMP28, PLPP6, XKR6, SPHK1, LCP2, NTN1, FAM177A1, NTN4, ASB7, NAV3, WWP1, CCDC73, TDRD7, MINAR1, PRKAG3, NDUFAF1, CFTR, FUNDC1, UGT1A7, GALNT18,
PROX1, GPR176, GPR174, FZD9, THBS2, SLC25A40, KRT222, CUL7, C1QL4, GCNT3, MYH8, MOXD1, SYT2, KIAA0930, TMEM127, KLC3, FYB1, ARID3B, BAZ1B, SGK3, SYNE2, EXD2, GTF2IRD2B, GJB4, EPS8,
SEMA3C, CFB, XAF1, ZNF775, ALDOB, SELENOM, FPR3, STON2, TBC1D32, PTPRH, FRK, PCDH1, ABCG2, LRRK2, GSAP, TUBAL3, CLEC2D, GLRA3, ENTREP1, PARD6B, CDPF1, ATP9A, DENND5B, FN1, GNE,
IL32, BCL2L15, ZNF710, ERMP1, EGLN3, RDH10, SULT1A1, EPS8L3, TTC33, KCNK9, PDIA3, DBNDD2, GRIP2

Down-regulated or lower (1608):
AAAS AAMP AARSD1 AASDH AASDHPPT AASS AATF ABCB7 ABCE1 ABCF2 ABCF2-H2BK1 ABI2 ABT1 ACAD11 ACAD9 ACADM ACADSB ACBD6 ACD ACOX2 ACSF2 ACSL3 ACTL6A ACVRL1 ADAM17
ADAM19 ADAMTS3 ADAMTS6 ADAMTSL1 ADGRA3 ADGRB2 ADH5 ADI1 ADRB2 ADSL AFDN AFG3L2 AGAP3 AGFG1 AGFG2 AGK AGPS AHRR AK2 AK5 AKAP12 AKT1 ALDH1B1 ALDH3A1 ALDH9A1
ALG5 ALYREF AMFR AMMECR1 AMOT ANAPC1 ANAPC7 ANKRD28 ANOS1 AP1B1 AP1S2 AP2S1 AP3M1 AP3S1 AP4M1 APEX2 APLF APLP1 APOC1 APOO ARF3 ARF5 ARHGAP22 ARHGAP27 ARHGAP9
ARHGDIB ARHGEF28 ARL4A ARL6IP6 ARL9 ARMC10 ARMC6 ARPC1A ARPC1B ARPC2 ASB9 ASDURF ASF1B ASNS ATAD3A ATG3 ATG7 ATP2B1 ATP5F1A ATP5F1B ATP5MC3 ATP5MF ATP5MG ATP5PB ATP5PD
ATP5PO ATP6V0D1 ATP6V0E2 ATP6V1F ATP8A2 ATP8B2 ATPAF1 ATRIP AUNIP AUP1 AURKB B3GALT1 B3GNT2 BACE2 BAIAP2 BARD1 BCAT1 BCAT2 BCCIP BCHE BCKDHB BCL7C BDH1 BIRC5 BMAL2
BMERB1 BMS1 BOD1 BOLA3 BORA BRAT1 BRD7 BRIX1 BRK1 BRMS1L BTBD16 BTN3A3 BUB1B-PAK6 BUB3 BUD31 BZW1 BZW2 C11orf98 C1GALT1 C1GALT1C1L C1orf21 C1QBP C1QTNF12 C4orf46 C5
CAB39L CACHD1 CACNB4 CADM1 CALB2 CALCR CALCRL CAMK4 CAPN2 CAPZA1 CARHSP1 CASD1 CATSPER1 CAV1 CAV2 CAVIN2 CAVIN3 CBFB CBR3 CBX1 CBX3 CCDC150 CCDC18 CCDC6 CCDC74A
CCDC85C CCNB1 CCNE1 CCNQ CCRL2 CCT2 CCT3 CCT4 CCT5 CCT6A CCT7 CCZ1B CD302 CD320 CD46 CD9 CDC20 CDC27 CDC37 CDC42EP3 CDC42EP4 CDC45 CDC7 CDCA3 CDCA4
CDCA7 CDCA7L CDK1 CDK2 CDK4 CDV3 CEBPZ CEBPZOS CENPF CENPH CENPK CENPM CENPN CENPU CENPX CEP131 CEP41 CEP55 CEP78 CEP83 CERS6 CFAP20 CFAP263 CFAP58 CFAP97
CFDP1 CFH CGAS CHAF1A CHCHD2 CHCHD3 CHCHD4 CHD1L CHDH CHLSN CHPF2 CHRNB1 CHST10 CHST2 CHSY3 CIAPIN1 CIP2A CKAP4 CKAP5 CKS1B CKS2 CLDN2 CLINT1 CLIP4 CLTB
CLTC CMKLR1 CMTM7 CNBP CNN3 CNOT9 COA1 COASY COG4 COG5 COL12A1 COL13A1 COL5A1 COL9A3 COLGALT2 COMMD1 COPS3 COPS6 COPS8 CORO1A CORO2B COX11 COX4I1 COX7A2L COX7C
COXFA4 CPAP CPE CPM CPNE8 CPSF2 CPSF3 CPSF4 CPVL CRABP2 CRB2 CRTAP CRY1 CRYL1 CSDE1 CSE1L CSNK1G2 CSRNP3 CSRP1 CSTF2 CSTF2T CSTF3 CTNNB1 CUL1 CWF19L1
CXXC5 CYB5D1 CYBRD1 CYCS CYFIP2 CYP27A1 CYP2J2 CYP2U1 CYP51A1 CYREN CYTH3 DACT2 DARS1 DBNL DCAF16 DCBLD1 DCBLD2 DCLRE1A DCTN5 DCXR DDIAS DDX10 DDX18 DDX19A DDX20
DDX50 DDX56 DEF6 DEK DENR DEPDC1 DEPTOR DESI2 DFFA DGAT2 DHFR DHODH DHRS4L2 DHX16 DHX35 DHX40 DHX8 DHX9 DIMT1 DIPK2A DLGAP3 DMAC1 DNA2 DNAI4 DNAJA2
DNAJB6 DNAJC10 DNAJC2 DNAJC8 DNM1L DNMT1 DNPEP DNTTIP2 DPF1 DPH5 DPP9 DPY19L1 DPYSL3 DR1 DSE DTD2 DTL DTYMK DUSP14 DUSP6 DVL1 E2F2 E2F4 E2F6 EARS2
EBF3 EBNA1BP2 EBPL ECE1 ECHS1 EDC4 EEF1A1 EEF1B2 EEF1E1 EEF1G EEF2 EEF2KMT EEPD1 EFHC2 EFHD2 EIF1AX EIF2B1 EIF2B3 EIF2D EIF3B EIF3D EIF3F EIF3G EIF3I EIF3K
EIF3L EIF3M EIF4A1 EIF4A3 EIF4B EIF4EBP1 ELL2 ELOVL6 EMC8 EME1 EML4 EMP2 ENC1 ENO1 ENOX1 EPB41L4A EPHA4 EPHB4 EPOP EPRS1 ERAP2 ERBB4 ERC2 ERCC8 ERI3
ERICH2 ERRFI1 ESD ESYT2 ETF1 ETV1 ETV4 ETV5 EVI5L EXO1 EXOC4 EXOSC2 EXOSC6 EXOSC8 EXOSC9 EXT2 EYA4 EZH2 FADS2 FAF1 FAHD2A FAM149A FAM171B FAM216A FANCB
FARSB FASTK FASTKD2 FAT4 FAU FBLIM1 FBXO5 FDX1 FEZ2 FGFBP3 FGFRL1 FHOD1 FIRRM FIS1 FKBP4 FLNC FMC1-LUC7L2 FMNL2 FMNL3 FOCAD FOXA2 FOXP2 FRMD6 FSIP1 FTL
FUBP3 FYN FZR1 G3BP1 GAA GALNT10 GALNT14 GALNT3 GAMT GAPDH GART GATM GCFC2 GCSH GEMIN5 GEMIN6 GFM1 GFM2 GFOD2 GGCT GGT5 GINS4 GLB1L2 GLO1 GLRX3
GLUL GMFG GNA11 GNA15 GNAI2 GNB2 GNG11 GNL2 GOLIM4 GOPC GOT2 GPALPP1 GPD2 GPHN GPM6A GPNMB GPR155 GPR162 GPR39 GPRASP2 GPSM3 GPT2 GRHPR GRK6 GRPR
GRSF1 GRWD1 GSPT1 GSTK1 GSTO1 GSTP1 GTF3A GTF3C3 GUCY1A1 GXYLT2 H1-2 H1-4 H1-5 H2AC11 H2AC12 H2AC14 H2AC21 H2AC6 H2AC7 H2AZ2 H2BC12 H2BC13 H2BC15 H2BC17 H2BC18
H2BC21 H2BC4 H2BC5 H2BC9 H3C13 H3C7 H4C15 H6PD HADHA HADHB HAPSTR1 HARS1 HASPIN HAT1 HAUS3 HAUS5 HAUS7 HCN1 HDAC1 HDAC3 HEATR3 HINT1 HMCN1 HMG20B HMGA1
HMGA2 HMGB1 HMGB2 HMGN1 HMGXB3 HMMR HNRNPAB HNRNPK HNRNPL HNRNPR HOMER1 HOXA10 HOXB8 HOXB9 HPCAL1 HRNR HROB HS6ST3 HSDL1 HSPA4 HSPD1 HSPH1 HYCC1 HYLS1 IARS1
ICA1 ID2 IFRD1 IFRD2 IFT22 IFT56 IFT88 IGF2BP3 IGFBP6 IGSF11 IKZF2 IL1RAPL1 IL31RA ILF2 IMMP2L IMMT IMPDH2 INPP5A INPP5B INPP5D INPP5F INTS11 IPO5 IRAK2 ISL1
ISOC1 ISY1-RAB43 ITGA1 ITGA10 ITGA6 ITGB2 ITGB3 ITGB3BP ITM2B ITPRID2 JAM3 JPH1 JPT1 KANSL1 KARS1 KATNB1 KBTBD6 KCNE3 KCNF1 KCNH8 KCNQ3 KCNT2 KCTD17 KDM1A KHDRBS3
KIAA2013 KIF11 KIF15 KIF18A KIF22 KIF2A KIF2C KIF4A KIF5C KIFC3 KITLG KLF12 KLF2 KLF7 KLF9 KLHDC10 KLHL23 KLHL4 KLHL5 KLHL7 KLHL9 KMT5A KNTC1 KPNA3 KPNA6
KRABD3 KRR1 KYAT3 L3HYPDH LAMC1 LAPTM5 LARS1 LAS1L LASP1 LBHD2 LDHB LDHD LDLR LEPROT LFNG LGALS1 LHX1 LIMS1 LIN28B LIPG LIPK LIPM LITAF LMBR1 LMNB2
LNPK LOC112694756 LONP2 LONRF2 LPAR1 LPIN1 LRIF1 LRIG1 LRP1B LRP8 LRPPRC LRRC17 LSM12 LSM4 LSM5 LSM8 LTA4H LTBP3 LYAR LYPD1 LYRM4 LYRM7 LZTS1 MACC1 MAD2L1
MAD2L2 MAGEA3 MAGEA4 MALSU1 MAOA MAP1LC3A MAP3K3 MAP3K7 MAP4K4 MAP4K5 MAP7D1 MAP7D3 MAP9 MAPK10 MARCHF7 MARS1 MARS2 MATR3 MBNL3 MCAT MCM10 MCM3 MCM7 MCMBP MCTS1
MDFIC MDH1 MEA1 MED4 MEF2C MEGF8 MELK MEMO1 MERTK METAP1 METAP2 METTL2B METTL5 METTL8 MFF MFN2 MGLL MGMT MIOS MIPEP MKRN1 MLLT3 MMADHC MMS19 MMS22L
MNX1 MOB1A MOB4 MORC4 MOSPD1 MPV17L MRPL1 MRPL11 MRPL13 MRPL15 MRPL19 MRPL24 MRPL3 MRPL30 MRPL36 MRPL45 MRPL48 MRPL57 MRPL58 MRPL9 MRPS10 MRPS15 MRPS17 MRPS2 MRPS22
MRPS23 MRPS25 MRPS27 MRPS31 MRPS33 MRPS9 MRRF MRTO4 MSL3 MSRB3 MSX1 MT1A MT1E MT1M MT1X MT2A MTA2 MTCH1 MTFP1 MTHFD1L MTMR4 MTMR6 MTPN MTX2 MYBBP1A
MYG1 MYH16 MYO1B NAA10 NAA15 NAALADL2 NACA NAE1 NAGS NAP1L1 NAPEPLD NASP NAT8 NCAM2 NCAPG NCAPG2 NCAPH NCAPH2 NCBP1 NCKAP1 NCLN NDC1 NDC80 NDE1 NDUFA10
NDUFA3 NDUFA5 NDUFA6 NDUFAB1 NDUFAF2 NDUFAF4 NDUFB10 NDUFB2 NDUFB3 NDUFS8 NDUFV1 NDUFV3 NECAP2 NECTIN3 NEIL3 NEMP2 NEU3 NFE2L3 NHP2 NHS NIF3L1 NIP7 NIPSNAP2 NLE1 NLGN1
NLN NME1 NME2 NME5 NMRAL1 NNT NOAZFP NOC2L NOC3L NOL10 NOL6 NOL7 NOL9 NOM1 NONO NOP16 NOP58 NPAS3 NPM1 NPM3 NPR1 NPR2 NPY4R2 NQO1 NR2F2
NRG2 NRG3 NRIP3 NSA2 NSMCE1 NT5E NTF3 NTMT1 NUCKS1 NUDCD2 NUDT11 NUDT15 NUDT16L1 NUDT21 NUFIP1 NUP107 NUP155 NUP205 NUP210 NUP35 NUP37 NUP42 NUP43 NUP54 NUP58
NUP85 NUP93 NUP98 NUTF2 OBI1 ODAD2 ODF2 OGFOD1 OLA1 ORC5 ORC6 OSBPL6 OSBPL8 OSGEPL1 OXA1L P2RX5 P2RY1 P3H3 PA2G4 PABIR2 PACC1 PAICS PAK1IP1 PALD1 PALS2
PAM16 PAPPA2 PAQR8 PARD3 PARG PARK7 PARM1 PARP4 PARVA PAWR PAX6 PAXIP1 PBX1 PCBD1 PCDH20 PCDHB11 PCDHB16 PCDHGA5 PCSK9 PCYOX1L PCYT1B PDAP1 PDCD11 PDCD2 PDE11A
PDE1B PDGFC PDLIM3 PDLIM7 PDSS1 PEAR1 PEBP1 PES1 PFAS PFDN6 PFN1 PFN2 PGAM4 PGAM5 PGP PHAX PHB1 PHB2 PHC2 PHF11 PHF5A PHF6 PHGDH PHKA1 PHLDA1
PHLDB2 PIGK PIGW PIGY PIH1D1 PIK3CG PIMREG PIN4 PIP5K1A PKHD1 PKN1 PLA2G7 PLAG1 PLAT PLAU PLEKHB1 PLEKHB2 PLIN4 PLRG1 PLXNC1 PMPCB PMS1 PMS2 PNO1 PNPLA3
PNPO POC5 POF1B POFUT1 POGLUT3 POLA1 POLD1 POLD2 POLE3 POLR1B POLR1D POLR1E POLR1F POLR1G POLR2E POLR2J POLR2J3 POLR3E POLR3G POMP POP7 POT1 POU5F1B PPA1 PPARGC1B
PPIA PPIG PPIH PPIL3 PPL PPM1E PPM1F PPM1G PPP1CA PPP1CC PPP1R12A PPP1R14B PPP1R18 PPP1R35 PPP2CA PPP2R1A PRDM5 PRDM8 PRDX5 PRELID1 PREPL PRG2 PRICKLE1 PRIM1 PRKAR1A
PRKAR2B PRKD3 PRMT1 PRMT3 PROCR PRPF31 PRPF40A PRPS1L1 PRR11 PRSS23 PRTFDC1 PSAT1 PSIP1 PSMA2 PSMB3 PSMB4 PSMB6 PSMC2 PSMC3IP PSMD1 PSMD13 PSMD14 PSMD3 PSMD4 PSMD6
PSMD7 PSMD9 PSME3IP1 PSPH PSRC1 PTCD3 PTMA PTPN20 PTPRN2 PTTG1IP PUM3 PUS7 PWP2 PYCR1 PYGL PYURF QSOX1 QSOX2 QTRT2 RAB26 RAB32 RAB38 RAB39B RAB40A RAB8A
RABEP1 RABEPK RACGAP1 RACK1 RAD51C RAET1E RAN RANBP1 RAP1GDS1 RAPGEF4 RASA4B RASSF4 RAVER2 RB1 RBBP7 RBL2 RBM27 RBM28 RBM8A RBMS3 RBP4 RBP7 RBPJ RCBTB1 RDX
REX1BD RFC3 RFC4 RFC5 RFFL RFT1 RFWD3 RGS10 RGS3 RHEB RHNO1 RHOA RHOB RHOBTB1 RIN1 RINL RIOK2 RMND1 RNASEH1 RNASEH2A RNASEH2B RNASEH2C RND3 RNF138 RNF2
RNPEP RPA3 RPAP3 RPE RPF2 RPGRIP1L RPL10A RPL11 RPL12 RPL13A RPL14 RPL15 RPL17-C18orf32 RPL18 RPL18A RPL19 RPL21 RPL22 RPL22L1 RPL23 RPL23A RPL26 RPL26L1 RPL27 RPL27A
RPL29 RPL31 RPL32 RPL34 RPL35 RPL35A RPL36 RPL36A RPL37 RPL37A RPL38 RPL39 RPL41 RPL5 RPL6 RPL7 RPL7A RPL9 RPLP0 RPLP2 RPS10 RPS11 RPS12 RPS13 RPS14
RPS15 RPS15A RPS18 RPS19 RPS23 RPS24 RPS26 RPS27 RPS27A RPS3A RPS4X RPS5 RPS6 RPS7 RPS8 RPS9 RPSA RPUSD3 RRM1 RRP15 RRP9 RSL1D1 RSL24D1 RTCB RTKN2
RTN1 RUVBL1 RUVBL2 RXRA RXYLT1 SAAL1 SAE1 SALL4 SAMM50 SAMTOR SAP18 SART3 SCAF1 SCARF1 SCD SCG2 SCML1 SCN3A SCN9A SCRN1 SDAD1 SDC4 SDHA SDHAF3 SEC14L2
SEH1L SELENOP SELL SEM1 SEMA3E SEMA6B SEPTIN10 SEPTIN2 SEPTIN6 SEPTIN7 SERPINA2 SERPINH1 SERPINI1 SET SF3A3 SF3B1 SF3B3 SF3B6 SFPQ SFXN1 SGPP2 SH2B1 SH2B3 SH2D3A SH3TC2
SHANK2 SHH SHISA2 SHPK SHROOM4 SIGMAR1 SIVA1 SKA3 SKP1 SLAIN1 SLBP SLC12A2 SLC13A3 SLC16A1 SLC16A3 SLC16A9 SLC19A1 SLC20A1 SLC25A10 SLC25A11 SLC25A2 SLC25A3 SLC25A39 SLC35B4 SLC35F2
SLC35F4 SLC38A1 SLC38A4 SLC39A10 SLC39A8 SLC3A1 SLC40A1 SLC6A15 SLC9A5 SLC9A9 SLIT2 SLITRK6 SLTM SLX9 SMAGP SMARCC1 SMARCD2 SMARCD3 SMARCE1 SMC6 SMIM10 SMURF2 SNAPC2 SND1 SNRNP40
SNRPC SNRPD2 SNRPF SNRPG SNTB1 SNU13 SNX2 SOAT1 SP3 SPAAR SPAG5 SPATA13 SPATS2L SPC24 SPDL1 SPIN2B SPRYD7 SRFBP1 SRPK1 SRPK2 SRPX SRSF1 SRSF2 SRSF3 SRSF7
SS18 SSB SSBP1 SSBP2 SSRP1 ST6GALNAC3 STARD4 STARD7 STIL STK17B STK31 STMN3 STOML2 STRADB SUCLA2 SUCLG1 SULF2 SUMF2 SUMO1 SUPT20H SUV39H2 SYNCRIP SYNJ2 SYSRN SYT3
TACO1 TAF9 TALDO1 TANGO6 TARS1 TBC1D16 TBC1D24 TBCA TBXAS1 TCAF1 TCEAL1 TCEAL4 TCERG1 TCTN1 TCTN3 TEDC2 TES TESC TEX10 TEX2 TFAM TFAP4 TGFBR3 THAP11 THEM4
THOC3 THOP1 TIMCC TIMM10 TIMM23 TIMM50 TIMM8A TINAG TIPARP TK1 TM4SF1 TM4SF18 TM9SF3 TMA16 TMA7 TMEM14C TMEM156 TMEM176B TMEM177 TMEM192 TMEM200B TMEM209 TMEM231 TMEM237 TMEM51
TMEM59L TMEM97 TMSB10 TMSB15B TMSB4X TNFRSF12A TNFRSF6B TNFSF12 TNPO3 TOMM22 TOMM40 TOMM5 TOMM7 TOP2A TOP2B TOPBP1 TP53RK TPI1 TPK1 TPP2 TPR TRAF7 TRAP1 TRAPPC13 TRDMT1
TREX1 TRIM23 TRIM24 TRIM28 TRIM4 TRIM55 TRIM59 TRIP10 TRIP6 TRMT61B TRNP1 TSC22D3 TSEN15 TSEN34 TSEN54 TSPAN5 TSPYL4 TSR1 TTC21B TTL TTYH2 TUBA1B TUBGCP2 TUFM TWF2
TWSG1 UBA52 UBASH3B UBB UBE2D2 UBE2E3 UBE2G2 UBE2N UBE2S UBE2Z UBE3C UBQLN4 UCN2 UGP2 UGT8 UQCC3 UQCRC1 UQCRC2 UQCRH URB1 URM1 UROD USP1 USP27X USP32
USP37 USP39 USP44 USPL1 UTP11 UTP14A UTP15 UTP18 UTP20 VAV1 VCF1 VDAC2 VDR VEZF1 VIM VLDLR VPS35 VPS35L VPS4A VPS72 VRK2 VSNL1 VWA1 VWDE WARS2
WASL WBP4 WDHD1 WDR3 WDR33 WDR35 WDR36 WDR43 WDR46 WDR5 WDR54 WDR75 WDR77 WDR91 WIPI2 WSCD1 WTAP WWOX XPO1 XPO4 XPO5 XPO6 XRCC2 XRCC3 XRCC5
XRCC6 XTBD1 YBX1 YWHAQ YY1 ZBTB24 ZC3H15 ZC3HAV1L ZC3HC1 ZCCHC24 ZDHHC20 ZGRF1 ZMAT2 ZMYM1 ZMYM2 ZNF207 ZNF260 ZNF277 ZNF280C ZNF282 ZNF428 ZNF496 ZNF521 ZNF608 ZNF711
ZNF746 ZNF771 ZNF789 ZNHIT1 ZPLD1 ZSCAN25 ZWINT ZZZ3
